Organism: Homo sapiens
Source: Enrichr library Old CMAP
Set type: genes differentially expressed after treatment with a drug or compound
Resource: http://www.broadinstitute.org/cmap/

Up-regulated or higher (100):
- ACVR1B (activin A receptor type 1B)
- AFAP1 (actin filament associated protein 1)
- AGBL2 (AGBL carboxypeptidase 2)
- ALDOB (aldolase, fructose-bisphosphate B)
- APC (APC regulator of Wnt signaling pathway)
- APP (amyloid beta precursor protein)
- ARHGEF4 (Rho guanine nucleotide exchange factor 4)
- ASPH (aspartate beta-hydroxylase)
- ATP7B (ATPase copper transporting beta)
- ATXN2L (ataxin 2 like)
- BCL9 (BCL9 transcription coactivator)
- CACNB1 (calcium voltage-gated channel auxiliary subunit beta 1)
- CALD1 (caldesmon 1)
- CCL19 (C-C motif chemokine ligand 19)
- CCN1 (cellular communication network factor 1)
- CD70 (CD70 molecule)
- CFAP45 (cilia and flagella associated protein 45)
- CNTRL (centriolin)
- COQ3 (coenzyme Q3, methyltransferase)
- CYP2A6 (cytochrome P450 family 2 subfamily A member 6)
- DMPK (DM1 protein kinase)
- DMTN (dematin actin binding protein)
- DNAJB5 (DnaJ heat shock protein family (Hsp40) member B5)
- DOK4 (docking protein 4)
- DTNA (dystrobrevin alpha)
- EDA (ectodysplasin A)
- EMC1 (ER membrane protein complex subunit 1)
- ETV1 (ETS variant transcription factor 1)
- EXTL3 (exostosin like glycosyltransferase 3)
- FBXL7 (F-box and leucine rich repeat protein 7)
- FSCN1 (fascin actin-bundling protein 1)
- FSTL3 (follistatin like 3)
- GNAT2 (G protein subunit alpha transducin 2)
- GPALPP1 (GPALPP motifs containing 1)
- GPATCH4 (G-patch domain containing 4 (gene/pseudogene))
- GPNMB (glycoprotein nmb)
- HCFC1 (host cell factor C1)
- HPGD (15-hydroxyprostaglandin dehydrogenase)
- HUS1 (HUS1 checkpoint clamp component)
- ISG20L2 (interferon stimulated exonuclease gene 20 like 2)
- ITPR1 (inositol 1,4,5-trisphosphate receptor type 1)
- KANSL1L (KAT8 regulatory NSL complex subunit 1 like)
- KDSR (3-ketodihydrosphingosine reductase)
- KHDRBS3 (KH RNA binding domain containing, signal transduction associated 3)
- LAMC2 (laminin subunit gamma 2)
- LEFTY2 (left-right determination factor 2)
- LIG3 (DNA ligase 3)
- LIG4 (DNA ligase 4)
- LLGL1 (LLGL scribble cell polarity complex component 1)
- LRP12 (LDL receptor related protein 12)
- MAPK8 (mitogen-activated protein kinase 8)
- MAST3 (microtubule associated serine/threonine kinase 3)
- MBD3 (methyl-CpG binding domain protein 3)
- MDM2 (MDM2 proto-oncogene)
- MED16 (mediator complex subunit 16)
- MID1 (midline 1)
- MIER2 (MIER family member 2)
- MTCP1 (mature T cell proliferation 1)
- NDRG2 (NDRG family member 2)
- NRSN2 (neurensin 2)
- NT5M (5',3'-nucleotidase, mitochondrial)
- PCDH17 (protocadherin 17)
- PCOTH (prostate and testis expressed opposite C1QTNF9B and MIPEP)
- PDE3B (phosphodiesterase 3B)
- PDZD2 (PDZ domain containing 2)
- PEX3 (peroxisomal biogenesis factor 3)
- PIDD1 (p53-induced death domain protein 1)
- PKNOX2 (PBX/knotted 1 homeobox 2)
- PLCB3 (phospholipase C beta 3)
- PSG4 (pregnancy specific beta-1-glycoprotein 4)
- PTN (pleiotrophin)
- PVR (PVR cell adhesion molecule)
- RBM12B (RNA binding motif protein 12B)
- RPL10L (ribosomal protein L10 like)
- RUNX1 (RUNX family transcription factor 1)
- S100A13 (S100 calcium binding protein A13)
- SDHB (succinate dehydrogenase complex iron sulfur subunit B)
- SIRT5 (sirtuin 5)
- SIX3 (SIX homeobox 3)
- SLC12A4 (solute carrier family 12 member 4)
- SLC35E2A (solute carrier family 35 member E2A (pseudogene))
- SLCO2A1 (solute carrier organic anion transporter family member 2A1)
- SMARCA2 (SWI/SNF related BAF chromatin remodeling complex subunit ATPase 2)
- SPTA1 (spectrin alpha, erythrocytic 1)
- SPTBN1 (spectrin beta, non-erythrocytic 1)
- STUM (stum, mechanosensory transduction mediator homolog)
- SUMO1 (small ubiquitin like modifier 1)
- SWAP70 (switching B cell complex subunit SWAP70)
- SYNC (syncoilin, intermediate filament protein)
- TAP2 (transporter 2, ATP binding cassette subfamily B member)
- TASL (TLR adaptor interacting with endolysosomal SLC15A4)
- TCEAL2 (transcription elongation factor A like 2)
- TCP11L1 (t-complex 11 like 1)
- TGFB2 (transforming growth factor beta 2)
- TIGD6 (tigger transposable element derived 6)
- TP53I11 (tumor protein p53 inducible protein 11)
- TREX1 (three prime repair exonuclease 1)
- WIZ (WIZ zinc finger)
- ZFHX4 (zinc finger homeobox 4)
- ZFYVE9 (zinc finger FYVE-type containing 9)

Down-regulated or lower (100):
AEBP1, LRP5, PCSK7, MTERF4, HYI, R3HCC1L, CHST8, LOC100272228, PHC1, VLDLR, LOC390998, GNL3LP1, ZNF516, DNAH17, IFT54, GNG7, ACTL8, SLC20A2, DNMT3A, BFSP1, RPGRIP1L, ELOA2, TGFB1I1, TMEM121, PAOX,
TBC1D19, SPRY2, SPTBN5, SERPINA5, RALGPS2, USB1, CLSPN, CBL, UNC119, LPXN, ZNF10, LOC202181, POM121, WFDC2, KCNN4, APOD, AKR1B10, MYOZ3, SIRAL2, TNFSF9, LHX6, FAM120C, PPP1R3C, PTPRCAP, INPP5J,
ZNF254, SIX1, SPAG4, IRF2, TH, TNS2, NT5DC3, GINS4, SCAI, CD8A, PIM2, PCDHGB5, IFI27, ADAP2, GRTP1, LOC285830, F2R, NAA80, PRRG4, HERC3, ZSCAN9, CD82, PGR, EGFL7, PLEKHM2,
IGSF6, NCALD, GAN, HIRA, RNF39, MINDY1, TUBA3C, IRF6, TEP1, PACS1, GAS2, ZNF652, IL17RA, NFKBIL1, IFI6, PLEKHB1, KIF13A, MITF, TTBK2, DZANK1, NDOR1, ZNF589, TMEM242, PIP5K1A, TCHH

Gene set: coralyne-5418
